Organism: Mus musculus
Source: Enrichr library Drug Perturbations from GEO 2014
Set type: genes differentially expressed after treatment with a drug or compound
Resource: http://www.ncbi.nlm.nih.gov/geo/

Up-regulated or higher (809):
Cidec, Gpc1, Gga2, Dapk2, Extl1, Ramp3, Mcam, Unc119b, Atp1a1, Foxo1, Cd14, Slc17a1, Cmtm4, Ms4a6d, Efhd2, Pus7, Flvcr1, Lmna, Usp2, Cers6, Mt2, Rnf145, Pgm3, Or5an10, Neu2,
H4c3, Grn, Lgals1, Ppl, C5ar1, 9830107B12RIK, Lamb3, Celsr1, Tppp2, Nfic, Det1, Fhl3, Lrrc39, Chd1l, Tfcp2l1, Arhgdia, Siglece, Lrtm1, E330034G19Rik, AU015836, Rabac1, Eno1b, Alyref2, Tmem82, Slc25a47,
Abca5, Comtd1, Retsat, Myo1c, Ccl3, Abhd6, Lamc1, Slc16a6, Slc22a30, Fgf1, Camk2b, Slc16a5, Mfge8, Clcn5, Tubb2a, 4732463B04Rik, Pkm, Bmper, Nle1, Mt1, Hilpda, Dmpk, Apcs, Cdh5, Cdc42ep2,
4930579F01Rik, Cyp2a22, Klf6, Tada2b, Snora73b, H3c11, Hbb-b2, Hes1, Wbp1l, Sccpdh, Slc45a3, Postn, Ly6d, Flnb, Sesn2, Actn4, H4c17, Cd63, Slc25a20, Skil, Prkca, Gml, Unc45a, Renbp, Pex11a,
B4galt1, Crybg2, Mest, Ranbp1, Apoa4, Aen, Tgfb1, Aifm2, Cfap251, Mid1, Gipc2, Nt5c2, Lrrc59, Map3k8, Acer2, Fkbp5, Pfkl, Vcam1, Isyna1, Egln3, Nfil3, Cd300lf, Fmo3, Zmiz1, Fam162a,
Tnfrsf23, Ywhag, Cox10, Cdc42bpg, Herpud1, Osmr, Robo1, Zfp746, Gpr135, Iscu, Mrap, Gas6, Hspa1a, Mblac1, Slc1a4, Cd36, Clec7a, Nectin1, Dusp14, Acot4, Rnf144b, Mmd2, Tlr7, Esm1, Slc39a5,
Rasgrp2, Igfbp3, Hp, Rab4a, Prkch, Ago2, App, Dnajc12, Wsb2, Fitm1, Tubb2a-ps2, Or51f1, Abhd1, Trp53bp2, Ero1a, Snca, Srm, Mmp14, Adamts9, Osbpl11, Saa2, Tulp4, Selp, Mogat1, Dcun1d3,
C130073F10Rik, Gm11149, Lyve1, Rcan2, Plpp2, Gas2l1, Slc9a6, Cdk2ap1, Abcb1a, Snord16a, Pcx, Vwf, Psmb5, Trim24, Clca1, Fgl1, Rhbdf1, H4c6, Steap4, Tor3a, G0s2, LOC639910, Eml1, Slc22a3, Ildr2,
Slc39a14, Raet1e, Esam, Rrp12, Coro1c, Slc12a4, Aebp2, Clec4n, Bhlhb9, Tlnrd1, Cyp2b13, Rarb, Arhgap11a, Dnaja1, Wdfy1, Ccdc124, Pklr, Map4k4, Plin4, Alpl, Ppp2r5c, Tanc2, Sftpa1, Cidea, Ear12,
Nrg4, Rbm3, Hk2, Sox9, Slc7a11, Or10g1, Slc25a10, Zmat3, Rhobtb1, Pole4, Plec, Chil3, Rusc2, Pgp, Ttpal, Pira7, Tmc7, St3gal5, Tmem64, Szt2, Ehd4, Or2y12, Cntnap1, Atp9a, Slc4a1,
Stk10, Sh3bgrl3, Baiap2l1, Laptm5, Tnfrsf21, Rorc, Adamts1, Ivns1abp, Morc4, Runx1, Tm4sf4, Tbc1d31, 2010003K11Rik, Ms4a6c, Pgd, Fbxo31, Mybbp1a, Tspan4, Pgm1, Elovl7, Ms4a6b, Bcl6b, Mthfd1l, Pex16, Bcl2l1,
Vmn2r22, Napsa, Castor1, Osbpl5, Tox, Nr1i2, Per1, Grk5, Acot9, Acnat2, Cgref1, Gpx3, Parp3, Sla, Gpt2, Lce1i, Lonrf3, Golt1a, Arhgap31, Or8j3c, Thbs1, Usp22, Enc1, Gpr137b-ps, Hsf4,
Fcgr4, Bmp2k, Pgam1, Smarca4, Gdf15, Ppp1r3b, Fmo2, Abhd2, Zfp36l2, Atxn10, Pdgfb, Slc25a51, Gpi1, Galnt15, Bag3, Scfd2, Capg, H1f5, Tgm2, Hnf4a, Dnmbp, Ier3, Atf3, Zbtb16, Smg1,
Tubb2b, Entpd1, Sparcl1, Akr1c18, Mcrip2, Pdlim7, Pi4ka, Ywhah, Cux2, Galk1, Zbtb11os1, Vkorc1l1, Bsg, BC090627, Hba-a2, Prrg4, Impa2, Zfp647, Plp2, Khk, Btg2, Tmem86a, Inhbb, Alas1, Nrbf2,
Fabp4, Myo1d, Lrp4, Lratd2, Rnd2, Osbpl3, Slc10a2, Rasip1, Pdk4, Slc39a6, Tent5c, Gpd2, Gm6194, Ddhd2, Sfxn1, Ubxn2a, Lrg1, Vmn1r222, Eeig1, P2ry2, Lrrc8a, Desi2, Ppp2r5b, Sack1a, Abhd17a,
Gadd45b, Prss8, Serpina3m, Zfp784, Wfdc2, Rsph4a, Arl4a, Slc5a6, Fgf21, Apoc2, Or4f7d-ps1, Uck1, Smpd5, Uap1l1, Aacs, Sbno2, Rbbp8, Slc16a7, Cmtm3, Gja1, Zfp385a, Ttc23, Ctla2b, Aldh3b3, Abcc4,
Fli1, Rab27a, Chi3l1, Abr, Ube2c, Foxa3, Gm3579, Nt5e, Baiap2, Fam177a2, Cyp17a1, Sdsl, Ubd, Tlr13, Wee1, Itgb2, Map1lc3a, Mtor, Ak4, Ephb2, Unc5b, Smpd3, Ptgfr, Tmsb10, Raet1b,
Tes, Gata6, Vnn1, H2bc14, Pank1, Ehd1, Pmepa1, Actg1, Tmem176b, G530011O06Rik, Cyp2b10, Sema6b, Pparg, Slc19a1, F13a1, Vat1, Sf3b4, Cblb, Fndc7, Serpina7, Pla2g7, Scgb2b2, Pim1, Slc22a27, Tmem100,
Cda, Nnmt, Pirb, 9130401M01Rik, Eif3c, Ddit4, Wnt5b, Mfsd2a, Acot3, Abcd2, Cyp39a1, Rasl10b, Acot11, Itgam, Ctsa, Anxa1, Guk1, Dusp28, Adamts4, Itgb3, Fmnl2, Trdn, Tead1, Tax1bp3, Palld,
Megf9, Shld2, Raet1a, Neu3, Ciart, Septin11, Map3k6, Mgst3, Iqgap1, Cerk, Il1r1, Lbp, Ehhadh, Lpin1, Bcam, Rny3, Mustn1, Tafa5, Acot1, Nedd4l, Cnn2, BC017612, Gusb, Zwint, Pakap, Smox,
Arhgef26, Ccl6, Edn1, Por, Synpo, Cyp2j9, Cdkn1a, Igsf6, Pmp22, St3gal4, Tubb6, Paqr9, Aqp4, Lrrc28, Arpc1b, Pnpla2, Ubtd1, 5430411C19Rik, Slc20a2, Scn1b, Snord3a, 4930449I24Rik, Igfbp1, Akap12, Mir149,
Sall1, Pcsk6, Orm2, Tmem41a, Cbr1, Slc35g2, Etv5, Gja4, Stc1, Sult2a2, Atp6ap2, Cxcl1, Crat, Limk1, Il4ra, Pced1b, Ets2, Rapgef1, Sprr1a, Ermp1, Tagln2, Tatdn2, Slc41a2, Aqp7, Cd9,
Slc22a5, Gm4884, Slc6a9, Syt12, Ano6, Tkt, Gpd1, Adgrg2, Tia1, Qtman, Plin2, Nid1, Ctla2a, Unc119, AA986860, Grina, Or52ab7, Fbxw9, Eno1, Dcbld1, Vldlr, Fosl2, Ybx3, Sprr1b, Rab30,
Shb, Tpm1, Plcxd1, Otud6b, Gprc5b, Lgals3, Themis, Ifrd2, Tpm4, Gpx4, Msn, Dlx2, S100a11-ps, Egln1, Ano10, Srprb, Gnb1, Acaca, Vim, Galnt2, Anxa2, Jam2, Nipal1, Tnfrsf9, Snrnp35,
Aldoa, Snord49b, Ncf2, Rny1, Hycc1, Chrnb2, Slc22a26, Cadm1, Rhbdf2, 2410024N13Rik, Rab31, 1700025G04Rik, Osgin1, Sytl5, Tmem43, Capn2, Hacl2, Heg1, Mgll, Ttc39a, Slc25a24, Acta2, Cd93, Matn2, Ppfibp1,
Tkfc, Nos3, Cerkl, Tceal8, Rasd1, Itga3, Rrm2, Spry4, Gde1, Rgs16, Lcn2, Nqo1, Adam15, Cpeb1, Cmip, Flot2, Csrp1, Pnpla3, Acot2, Spire1, Hsph1, Tmem141, Tgfb1i1, Rnase2a, Adrb2, Slc27a4,
Lrrc32, Ccne1, Nmb, Ube2e2, Tinagl1, Il6ra, Prelid2, Rad54l2, Wdr70, Mtss1, Hmox1, Chd7, A630010A05Rik, H3c1, Myh9, Igsf11, Or2y1g, Leap2, Tfrc, Tuba8, Nrbp2, Cry1, Cd68, Sec22c, Rmrp,
Gsdme, Slc11a2, Dusp3, Osbpl10, Plaur, Gm9777, Eif6, Trp53inp2, Tlr8, Pfkfb2, Ednrb, Mtmr11, Pllp, Gldc, Smoc1, Hspa2, Pbx1, Slc16a1, Epha2, Il4i1b, Ifitm6, Anln, Cyba, Lfng, Odc1,
Serpine1, Tafa2, Flna, Timp3, Mgat4b, Slc38a7, Pheta1, Peds1, Ffar4, Aldh3a2, Prune1, Nomo1, Sema3f, Tmem176a, Bcl2l11, Osgin2, C1qc, Treh, Mycn, Myo9b, Prkx, Mmp12, Rtn4rl1, Slc41a3, Inhbe,
Loxl2, Cbfa2t3, Fndc3b, Kctd10, Arhgef3, Nhp2, Serinc2, Slc3a2, Fbxo5, Dop1b, Clic1, Rhbdd2, Arsg, Thbd, Ms4a4a, Tsku, Chpt1, Bnip3, Cd163, H3c13, Epb41, Gpnmb, Gck, Prp2, Ormdl3,
Haus8, Sulf2, Fxyd5, Cyp26b1, Tns1, Zbtb45, Reep5, Adora1, Cemip2, Orm3, F2rl3, Susd6, Tmem98, Pla2g12a, Ctps1, Nacc1, Upp1, Gss, S100a11, Rhoq, Plekha1, Nnt, Ccdc86, Rgs4, Ldha,
Ctsz, Pnpla6, Srxn1, Saa3, Srsf3, Ucp2, Eif1a, Psat1, Tmem37, Lgmn, Tm6sf1, Tmc6, Mthfr, Cbr3, Hao2, Zfp658, Rhoc, Wdr1, Pin1rt1, Ccdc120, Reep3, Tnfrsf12a, Degs2, Stat3, Hdc,
Plin5, Tacc2, H1f2, Gpat3, P4ha2, Fkbp1a, Myadm

Gene set: ursodeoxycholic acid mus musculus gpl6246 gse22608 chdir
Study: GSE22608
